Gene list: CRCGN015_MCF10A.WT.HP_24H:L14
Species: Homo sapiens
Database: Harmonizome dataset Carcinogenome Chemical Perturbation Carcinogenicity Signatures
Description: etodolac 33.27 um perturbation at 24 h in MCF10A.WT.HP (Carcinogenome)
Set type: small molecule perturbation
Association: gene-small molecule perturbation associations by differential expression of gene following small molecule perturbation
Measurement: gene expression by L1000 assay

Increased expression (12):
IGHMBP2, COMP, AGL, C2CD2, ADO, USP7, NRBF2, CDKN1B, MELK, LRFN4, FADD, SMAD2

Decreased expression (12):
- COG2 (component of oligomeric golgi complex 2)
- HAT1 (histone acetyltransferase 1)
- ADI1 (acireductone dioxygenase 1)
- BPHL (biphenyl hydrolase like)
- SCYL3 (SCY1 like pseudokinase 3)
- TENT4A (terminal nucleotidyltransferase 4A)
- GADD45B (growth arrest and DNA damage inducible beta)
- MACF1 (microtubule actin crosslinking factor 1)
- DYNC1I2 (dynein cytoplasmic 1 intermediate chain 2)
- RIPK1 (receptor interacting serine/threonine kinase 1)
- TUBB6 (tubulin beta 6 class V)
- EMX2 (empty spiracles homeobox 2)
